Organism: Homo sapiens
Source: Enrichr library LINCS L1000 Chem Pert
Set type: genes differentially expressed after treatment with a drug or compound
Resource: https://clue.io/

Up-regulated or higher (111):
- TTC39A (tetratricopeptide repeat domain 39A)
- FUCA1 (alpha-L-fucosidase 1)
- JAG1 (jagged canonical Notch ligand 1)
- TRIM29 (tripartite motif containing 29)
- TSPAN1 (tetraspanin 1)
- FDXR (ferredoxin reductase)
- GDF15 (growth differentiation factor 15)
- IFI27 (interferon alpha inducible protein 27)
- HLA-B (major histocompatibility complex, class I, B)
- MUC1 (mucin 1, cell surface associated)
- H2AC6 (H2A clustered histone 6)
- CDKN1A (cyclin dependent kinase inhibitor 1A)
- CEACAM6 (CEA cell adhesion molecule 6)
- ARMCX3 (armadillo repeat containing X-linked 3)
- FEZ1 (fasciculation and elongation protein zeta 1)
- HIPK1 (homeodomain interacting protein kinase 1)
- DDB2 (damage specific DNA binding protein 2)
- MAF (MAF bZIP transcription factor)
- KIAA0040 (KIAA0040)
- ATF3 (activating transcription factor 3)
- INSIG2 (insulin induced gene 2)
- ABCG1 (ATP binding cassette subfamily G member 1)
- RETREG1 (reticulophagy regulator 1)
- P4HA1 (prolyl 4-hydroxylase subunit alpha 1)
- SOX9 (SRY-box transcription factor 9)
- HPGD (15-hydroxyprostaglandin dehydrogenase)
- P4HTM (prolyl 4-hydroxylase, transmembrane)
- LRPAP1 (LDL receptor related protein associated protein 1)
- NISCH (nischarin)
- CYFIP2 (cytoplasmic FMR1 interacting protein 2)
- KRT19 (keratin 19)
- STAT1 (signal transducer and activator of transcription 1)
- SCPEP1 (serine carboxypeptidase 1)
- ST6GAL1 (ST6 beta-galactoside alpha-2,6-sialyltransferase 1)
- H2BC5 (H2B clustered histone 5)
- SLC37A4 (solute carrier family 37 member 4)
- IFI6 (interferon alpha inducible protein 6)
- SLC26A2 (solute carrier family 26 member 2)
- SH3BGRL (SH3 domain binding glutamate rich protein like)
- H2BC12 (H2B clustered histone 12)
- LAMC2 (laminin subunit gamma 2)
- ALOX5AP (arachidonate 5-lipoxygenase activating protein)
- PTN (pleiotrophin)
- GRN (granulin precursor)
- IDS (iduronate 2-sulfatase)
- IGFBP3 (insulin like growth factor binding protein 3)
- UBXN4 (UBX domain protein 4)
- DUSP10 (dual specificity phosphatase 10)
- LAMB3 (laminin subunit beta 3)
- EFNA1 (ephrin A1)
- FOLR1 (folate receptor alpha)
- DSP (desmoplakin)
- ZMAT3 (zinc finger matrin-type 3)
- SAT1 (spermidine/spermine N1-acetyltransferase 1)
- IRF9 (interferon regulatory factor 9)
- NUPR1 (nuclear protein 1, transcriptional regulator)
- ZNF91 (zinc finger protein 91)
- RBKS (ribokinase)
- CD59 (CD59 molecule (CD59 blood group))
- RPS27L (ribosomal protein S27 like)
- SELENOP (selenoprotein P)
- CCL4 (C-C motif chemokine ligand 4)
- TRIM22 (tripartite motif containing 22)
- KDM5A (lysine demethylase 5A)
- GSDME (gasdermin E)
- NCF2 (neutrophil cytosolic factor 2)
- HLA-DPA1 (major histocompatibility complex, class II, DP alpha 1)
- KLHL24 (kelch like family member 24)
- ITGB2 (integrin subunit beta 2)
- GOLGA8A (golgin A8 family member A)
- NRCAM (neuronal cell adhesion molecule)
- IFITM1 (interferon induced transmembrane protein 1)
- NR3C1 (nuclear receptor subfamily 3 group C member 1)
- TP53TG1 (TP53 target 1)
- IL1B (interleukin 1 beta)
- LTBP1 (latent transforming growth factor beta binding protein 1)
- ADIRF (adipogenesis regulatory factor)
- GOLGA8B (golgin A8 family member B)
- ACTA2 (actin alpha 2, smooth muscle)
- PGGHG (protein-glucosylgalactosylhydroxylysine glucosidase)
- SFN (stratifin)
- CRIP1 (cysteine rich protein 1)
- PHLDA3 (pleckstrin homology like domain family A member 3)
- GSN (gelsolin)
- H1-2 (H1.2 linker histone, cluster member)
- MINDY1 (MINDY lysine 48 deubiquitinase 1)
- JUN (Jun proto-oncogene, AP-1 transcription factor subunit)
- AMIGO2 (adhesion molecule with Ig like domain 2)
- ABCC3 (ATP binding cassette subfamily C member 3)
- BTG1 (BTG anti-proliferation factor 1)
- PRAF2 (PRA1 domain family member 2)
- KCNMA1 (potassium calcium-activated channel subfamily M alpha 1)
- SESN1 (sestrin 1)
- ISG15 (ISG15 ubiquitin like modifier)
- IER5 (immediate early response 5)
- CYP4B1 (cytochrome P450 family 4 subfamily B member 1)
- PIK3IP1 (phosphoinositide-3-kinase interacting protein 1)
- F13A1 (coagulation factor XIII A chain)
- SPINK2 (serine peptidase inhibitor Kazal type 2)
- BTG2 (BTG anti-proliferation factor 2)
- LAMP3 (lysosome associated membrane protein 3)
- IRF7 (interferon regulatory factor 7)
- DKK3 (dickkopf Wnt signaling pathway inhibitor 3)
- EPS8L2 (EPS8 signaling adaptor L2)
- BHLHE41 (basic helix-loop-helix family member e41)
- GAA (alpha glucosidase)
- SPINT2 (serine peptidase inhibitor, Kunitz type 2)
- NRIP1 (nuclear receptor interacting protein 1)
- SLC67A1 (solute carrier family 67 member 1)
- SLC1A1 (solute carrier family 1 member 1)
- ENO2 (enolase 2)

Down-regulated or lower (149):
PRIM1, RTN1, PARP2, IFRD2, CDKN3, POLE2, CALR, GINS1, LMNB1, NEK2, MYBL2, PRKCA, GINS2, MCM4, TYMS, PHGDH, HMMR, FANCG, YWHAE, MCM3, PIMREG, APOBEC3B, DCK, MAD2L1, PRC1,
ANP32B, CSE1L, KIF20A, MCM6, TACC3, TUBB6, KIF11, DPYD, TOP2A, UBE2S, MCM5, RRM1, MKI67, LBR, MTHFD1, CDC6, SUV39H1, MCAM, NID1, TUBB, HOXC6, AURKA, CDC25A, PCLAF, SPC25,
MCM2, CDC20, TTK, KIF18B, TK1, RACGAP1, PBK, PSAT1, HMGB2, SMC4, KIF14, COTL1, RFC2, CCNB2, PSPH, PCDH9, DLGAP5, BUB1, STEAP1, CDK1, EXO1, CDCA4, CENPF, MCM10, CYP1B1,
PTGES3, NCAPH, DONSON, TPX2, SHMT2, SKP2, H2AX, IMPA2, DTL, ASF1B, CEP55, ASPM, SRM, OIP5, H4C3, TRIP13, BIRC5, ATP6V1D, NCAPG2, CENPU, CDCA8, NR2F2, TMPO, RAD51, DDAH1,
HJURP, RANBP1, ANXA1, UBE2C, PLK1, LMNB2, FBXO5, GTSE1, FOXM1, CDCA3, STMN1, CHEK2, PRPF4, RFC3, CKS1B, KIF4A, CENPA, AURKB, NUSAP1, DEPDC1, DBF4, KIF15, KPNA2, TFDP1, TMEM97,
MELK, USP1, RRM2, CHI3L1, FABP5, CDK4, POLA2, ESPL1, SHCBP1, IGFBP4, PTTG1, NCAPG, VRK1, CCNA2, MCM7, GAL, CENPN, ZWINT, FEN1, ATAD2, LTF, CCR2, NDC80, EIF4EBP1

Gene set: LJP005 MCF10A 24H-mitoxantrone-1.11
